Gene list: CPC006 A549 24H-ursolic acid-70.07
Species: Homo sapiens
Database: Enrichr library LINCS L1000 Chem Pert
Set type: genes differentially expressed after treatment with a drug or compound
Resource: https://clue.io/

Up-regulated or higher (93):
- ABCA4 (ATP binding cassette subfamily A member 4)
- ADCYAP1 (adenylate cyclase activating polypeptide 1)
- AGO2 (argonaute RISC catalytic component 2)
- AK2 (adenylate kinase 2)
- AMDHD2 (amidohydrolase domain containing 2)
- AP1S1 (adaptor related protein complex 1 subunit sigma 1)
- AQP1 (aquaporin 1 (Colton blood group))
- ARHGAP19 (Rho GTPase activating protein 19)
- ARHGAP28 (Rho GTPase activating protein 28)
- ARHGEF3 (Rho guanine nucleotide exchange factor 3)
- ASIC2 (acid sensing ion channel subunit 2)
- ATP11A (ATPase phospholipid transporting 11A)
- ATP1A1 (ATPase Na+/K+ transporting subunit alpha 1)
- ATXN10 (ataxin 10)
- C5 (complement C5)
- CA4 (carbonic anhydrase 4)
- CACNG4 (calcium voltage-gated channel auxiliary subunit gamma 4)
- CACNG5 (calcium voltage-gated channel auxiliary subunit gamma 5)
- CARMIL1 (capping protein regulator and myosin 1 linker 1)
- CAV2 (caveolin 2)
- CCKBR (cholecystokinin B receptor)
- CCND1 (cyclin D1)
- CCR9 (C-C motif chemokine receptor 9)
- CD244 (CD244 molecule)
- CDC40 (cell division cycle 40)
- CDH3 (cadherin 3)
- CEP72 (centrosomal protein 72)
- CEP76 (centrosomal protein 76)
- CEP85 (centrosomal protein 85)
- CFH (complement factor H)
- CLDN7 (claudin 7)
- CPD (carboxypeptidase D)
- DPF2 (double PHD fingers 2)
- DPM2 (dolichyl-phosphate mannosyltransferase subunit 2, regulatory)
- EDA2R (ectodysplasin A2 receptor)
- EGF (epidermal growth factor)
- EMC7 (ER membrane protein complex subunit 7)
- ESR1 (estrogen receptor 1)
- EZH2 (enhancer of zeste 2 polycomb repressive complex 2 subunit)
- FOXC2 (forkhead box C2)
- GLP2R (glucagon like peptide 2 receptor)
- GPR22 (G protein-coupled receptor 22)
- GTF2H2B (general transcription factor IIH subunit 2B (pseudogene))
- HDAC6 (histone deacetylase 6)
- HEMK1 (HemK methyltransferase 1, mitochondrial release factors N(5)-glutamine)
- HLF (HLF transcription factor, PAR bZIP family member)
- HNF4G (hepatocyte nuclear factor 4 gamma)
- HSPH1 (heat shock protein family H (Hsp110) member 1)
- HUS1 (HUS1 checkpoint clamp component)
- IFI44L (interferon induced protein 44 like)
- IGHM (immunoglobulin heavy constant mu)
- IKBKB (inhibitor of nuclear factor kappa B kinase subunit beta)
- JPT2 (Jupiter microtubule associated homolog 2)
- KIF2C (kinesin family member 2C)
- LAP3 (leucine aminopeptidase 3)
- MELK (maternal embryonic leucine zipper kinase)
- NOS3 (nitric oxide synthase 3)
- NPAS2 (neuronal PAS domain protein 2)
- NPEPL1 (aminopeptidase like 1)
- NPRL3 (NPR3 like, GATOR1 complex subunit)
- PAGR1 (PAXIP1 associated glutamate rich protein 1)
- PAX4 (paired box 4)
- PBX1 (PBX homeobox 1)
- PDGFRL (platelet derived growth factor receptor like)
- PHKB (phosphorylase kinase regulatory subunit beta)
- PMEPA1 (prostate transmembrane protein, androgen induced 1)
- POLR1HASP (POLR1H antisense, pseudogene)
- PRKAG2 (protein kinase AMP-activated non-catalytic subunit gamma 2)
- PRX (periaxin)
- PSIP1 (PC4 and SRSF1 interacting protein 1)
- PTK2B (protein tyrosine kinase 2 beta)
- RAD50 (RAD50 double strand break repair protein)
- RAP1GAP (RAP1 GTPase activating protein)
- RBMS1 (RNA binding motif single stranded interacting protein 1)
- REEP5 (receptor accessory protein 5)
- SH3BP5 (SH3 domain binding protein 5)
- SKIC2 (SKI2 subunit of superkiller complex)
- SLC27A3 (solute carrier family 27 member 3)
- SYK (spleen associated tyrosine kinase)
- TBC1D1 (TBC1 domain family member 1)
- TLCD3A (TLC domain containing 3A)
- TRAPPC3 (trafficking protein particle complex subunit 3)
- TRMT5 (tRNA methyltransferase 5)
- UBQLN2 (ubiquilin 2)
- WASHC4 (WASH complex subunit 4)
- ZNF839 (zinc finger protein 839)
- ZNF84 (zinc finger protein 84)
- ZNF93 (zinc finger protein 93)
- ZNHIT1 (zinc finger HIT-type containing 1)
- ZNRF4 (zinc and ring finger 4)
- ZP2 (zona pellucida glycoprotein 2)
- ZPBP (zona pellucida binding protein)
- ZRSR2 (zinc finger CCCH-type, RNA binding motif and serine/arginine rich 2)

Down-regulated or lower (122):
FOXO1 COPS7B BLOC1S1 NOC2L CTNNA1 BEND5 FMO2 B3GNT3 METTL4 ADAR CDC14B NRIP1 ACKR4 CYP1A1 STAT5B DUSP2 BNC2 CACNA1S DAXX COX11 MIF LSR ARTN NIBAN1 GLRX
ASF1A GABRA4 GRM1 NRAS CEP135 HESX1 POP4 BLNK CALM3 CRYBB2 CLSTN1 TOR1A DEGS1 HLA-DRA EMX1 CA12 SATB1 BCAT1 PGM1 TIMM17B AGGF1 TMEM230 ERG ARHGAP25 ACTB
BTC B4GALT7 FBN2 LOC100170939 PTK2 TFDP1 ENPP1 CD1B DRD1 ADCK2 CDC14A DNAAF1 CCT5 CD8B ZDHHC6 ARNT ASCL1 FKBP15 ELF1 RPAP1 PLEKHJ1 IL1B ADCY1 NGRN LBR
KCND3 BMAL1 CES3 ADCY2 ADAM3A CDKN1C PMAIP1 GNG5 PAFAH1B3 RAB31 EP300 FERMT2 CCL22 CREBL2 ADGRB3 HIF1AN ATP5PD CLN3 PIP4K2B GPRASP3 FLJ11292 PLEKHH3 B4GALT3 WNT6 DDR1
TM9SF3 ESS2 FLAD1 CACNA1I CASKIN2 BACE2 IDH2 ATXN7L1 ABCD1 ANKRD12 DUSP3 B3GALT1 LRRC41 ARMH3 CD81 DOT1L ALAD ACTL7A GUCY1A2 CALCRL FGFR1 GTF2E2
